# trichostatin A-7499

Organism: Homo sapiens
Source: Harmonizome dataset CMAP Signatures of Differentially Expressed Genes for Small Molecules
Set type: small molecule perturbation
Association: gene-small molecule associations by differential expression of gene following small molecule perturbation
Measurement: gene expression by microarray

Increased expression (99):
EFNB3, SYBU, PDE4DIP, HEY1, HYAL1, H1-0, KANK3, ZCCHC24, SIRT4, NPC1, PADI3, ARHGAP45, DLX2, GLDC, MAP1A, KIAA0513, CRISPLD2, ACSBG1, C8ORF60, TRAFD1, SYT11, SH3GL3, FSCN1, CXADR, FYN,
GLS, DPYSL4, CDH15, PIK3CD, LIMA1, GEM, IRF7, ZCCHC14, CORO1A, SERPINB9, CYP4F2, FKBP1B, ASAP3, SLC17A7, ASPHD1, MCOLN1, DYRK3, DHRS2, PI4K2A, ELOVL4, PLA2G15, PBXIP1, RPL3L, WDR19, AHNAK2,
APLP1, KIF13B, BMP7, RPS6KA2, CAVIN1, PTPRCAP, MUC3B, ANGPTL4, DENND3, TUFT1, RAB3B, ALDOC, TUBA4A, SERPINI1, ABCA7, CYLD, NXN, PLLP, KIF5C, GRK5, ARL4C, BAIAP2, PRPH, GLRX, CYP46A1,
ZDHHC11, ETV5, STON1, PER1, JAKMIP2, SUN1, TSC2, CLMN, PMEL, LTB4R, FLRT3, LZTFL1, PCDH9, SELENOP, BAIAP3, CDKN2D, ATF7IP2, SAT1, MAPRE2, ITPR1, RGL1, TXNIP, RGS2, RUNDC3B

Decreased expression (100):
ACKR3, ACVR2B, ADNP, AKAP8, AMIGO2, AMOTL2, ARHGAP11A, ATAD2B, BRINP3, CALHM2, CBFA2T3, CCND1, CDC50B, CDKN1B, CHST15, CISH, COA7, COIL, CTCF, CUL1, CYREN, DENND1B, DKK1, DSCAM, EFNA1,
EGR3, FAM30A, FJX1, FOXA1, FOXC1, GABPA, GABPB1, GATA3, GOLPH3, GTF2I, HGSNAT, HNRNPF, HOXC11, IL4R, INHBB, IRS1, IRX5, ITGA2, ITPKB, JADE3, KAT2A, KEAP1, LUC7L2, LY6G5C, MACROH2A2,
MEPCE, MPPED2, MSL1, MYC, NFKB1, NPY1R, NRIP1, NSD1, NUAK1, OPA3, PHLDA3, POGK, POLR3B, PRR15L, PTPN9, RALGPS2, RASGRP1, RBM23, RDX, RFX7, RIPPLY3, SCAF8, SEMA4C, SETD1B, SMAD7,
SMYD5, SNHG20, SREK1, STC2, SUV39H1, TBL1XR1, TGFB3, TGIF1, TLCD3A, TMEM268, TRIB1, TRIB3, TRIM16, TRMT2A, TRPS1, TSKU, XBP1, XPO1, ZBED1, ZC3H4, ZHX2, ZIC1, ZMIZ1, ZNF573, ZNF692
